Set: BRD-K27665173_PDGF Receptor Tyrosine Kinase Inhibitor I_HCC515_24.0_h_10.0_um
Species: Homo sapiens
Database: Harmonizome dataset LINCS L1000 CMAP Signatures of Differentially Expressed Genes for Small Molecules
Set type: small molecule perturbation
Association: gene-small molecule associations by differential expression of gene following small molecule perturbation
Measurement: gene expression by L1000 assay

Increased expression (89):
1060P11.3, AARS1, AGA, ANXA10, ASNS, ASS1, ATF4, BCHE, BLVRB, C1QB, CARS1, CASP10, CAV1, CBS, CD86, CD9, CHAC1, CHI3L1, CITED2, CRELD2, CTH, DCUN1D4, DDIT3, DIO1, DIPK1A,
DNAJB9, EIF1, ENTPD1, EXT1, FGFR2, G6PD, GCLC, GFAP, GJA1, H1-2, H2AC6, HBD, HERPUD1, HLA-DQA1, HPGD, HSPA13, HSPA6, IFRD1, IFT57, IGKV4-1, LMO3, LMO4, MARS1, MEST, MKNK1,
MMP2, NIBAN1, NR1H2, NUPR1, NXN, P2RX1, P2RX4, PCK2, PHGDH, PLD3, PLEKHO1, PLPP3, PON3, PPARD, PSAT1, PYCR1, RAI14, RGCC, SARS1, SCRG1, SFTPC, SHMT2, SLC1A3, SLC3A2, SLC7A11,
SOX11, SQSTM1, SSR4, STC2, TPD52L1, TRIB3, TRIM2, TSC22D3, TXNIP, UBE2J1, VEGFA, VPS28, VSIG4, WARS1

Decreased expression (99):
- TCN1 (transcobalamin 1)
- CARMIL1 (capping protein regulator and myosin 1 linker 1)
- RARRES1 (retinoic acid receptor responder 1)
- CPT1A (carnitine palmitoyltransferase 1A)
- EPN2 (epsin 2)
- BICC1 (BicC family RNA binding protein 1)
- PLAT (plasminogen activator, tissue type)
- CCNA2 (cyclin A2)
- PIK3R1 (phosphoinositide-3-kinase regulatory subunit 1)
- NTS (neurotensin)
- LAMP5 (lysosome associated membrane protein 5)
- BST2 (bone marrow stromal cell antigen 2)
- CDH3 (cadherin 3)
- KRT14 (keratin 14)
- STAT3 (signal transducer and activator of transcription 3)
- HP (haptoglobin)
- FGFR3 (fibroblast growth factor receptor 3)
- UCP2 (uncoupling protein 2)
- SPRR3 (small proline rich protein 3)
- LY75 (lymphocyte antigen 75)
- ATP1B3 (ATPase Na+/K+ transporting subunit beta 3)
- RRAGD (Ras related GTP binding D)
- CXCL1 (C-X-C motif chemokine ligand 1)
- SLC20A1 (solute carrier family 20 member 1)
- STOM (stomatin)
- SLC44A4 (solute carrier family 44 member 4)
- GPI (glucose-6-phosphate isomerase)
- TFAP2B (transcription factor AP-2 beta)
- CEACAM5 (CEA cell adhesion molecule 5)
- MAF (MAF bZIP transcription factor)
- MUC4 (mucin 4, cell surface associated)
- EIF5A (eukaryotic translation initiation factor 5A)
- RPS4Y1 (ribosomal protein S4 Y-linked 1)
- FMO1 (flavin containing dimethylaniline monoxygenase 1)
- LYZ (lysozyme)
- PRPS2 (phosphoribosyl pyrophosphate synthetase 2)
- TGFBR2 (transforming growth factor beta receptor 2)
- FABP5 (fatty acid binding protein 5)
- CDC25A (cell division cycle 25A)
- POLR2I (RNA polymerase II subunit I)
- TSPAN8 (tetraspanin 8)
- G3BP1 (G3BP stress granule assembly factor 1)
- ACACB (acetyl-CoA carboxylase beta)
- HSD17B11 (hydroxysteroid 17-beta dehydrogenase 11)
- HOXC6 (homeobox C6)
- GOLGA8A (golgin A8 family member A)
- HMGA1 (high mobility group AT-hook 1)
- IGF1R (insulin like growth factor 1 receptor)
- TFF3 (trefoil factor 3)
- CDH2 (cadherin 2)
- C7 (complement C7)
- SFN (stratifin)
- CCNF (cyclin F)
- FMO2 (flavin containing dimethylaniline monoxygenase 2)
- ELK3 (ETS transcription factor ELK3)
- PLAC8 (placenta associated 8)
- NFIB (nuclear factor I B)
- CTSC (cathepsin C)
- SPTAN1 (spectrin alpha, non-erythrocytic 1)
- DCBLD2 (discoidin, CUB and LCCL domain containing 2)
- SLIRP (SRA stem-loop interacting RNA binding protein)
- TFF1 (trefoil factor 1)
- SFRP1 (secreted frizzled related protein 1)
- RASA4 (RAS p21 protein activator 4)
- CDKN2A (cyclin dependent kinase inhibitor 2A)
- NOTCH2 (notch receptor 2)
- ALDH1A3 (aldehyde dehydrogenase 1 family member A3)
- EBP (EBP cholestenol delta-isomerase)
- CYCS (cytochrome c, somatic)
- CXCL12 (C-X-C motif chemokine ligand 12)
- CADM1 (cell adhesion molecule 1)
- SPTBN1 (spectrin beta, non-erythrocytic 1)
- RPS11 (ribosomal protein S11)
- NOLC1 (nucleolar and coiled-body phosphoprotein 1)
- TNFAIP3 (TNF alpha induced protein 3)
- SET (SET nuclear proto-oncogene)
- PRRC2C (proline rich coiled-coil 2C)
- CHL1 (cell adhesion molecule L1 like)
- BPIFA1 (BPI fold containing family A member 1)
- CLDN10 (claudin 10)
- ANPEP (alanyl aminopeptidase, membrane)
- PLXNC1 (plexin C1)
- SEMA3C (semaphorin 3C)
- FOLR1 (folate receptor alpha)
- G0S2 (G0/G1 switch 2)
- CXCL8 (C-X-C motif chemokine ligand 8)
- PCDH9 (protocadherin 9)
- KLF5 (KLF transcription factor 5)
- COCH (cochlin)
- VCAN (versican)
- S100A2 (S100 calcium binding protein A2)
- RPL27A (ribosomal protein L27a)
- GPC3 (glypican 3)
- LRRFIP1 (LRR binding FLII interacting protein 1)
- CALCA (calcitonin related polypeptide alpha)
- ASRGL1 (asparaginase and isoaspartyl peptidase 1)
- GNG11 (G protein subunit gamma 11)
- TBC1D4 (TBC1 domain family member 4)
- MAP2K6 (mitogen-activated protein kinase kinase 6)
